Organism: Homo sapiens
Source: Enrichr library LINCS L1000 Chem Pert
Set type: genes differentially expressed after treatment with a drug or compound
Resource: https://clue.io/

Up-regulated or higher (141):
KIF22, ATN1, HAX1, KRT16, DLGAP1, TP53AIP1, UNC93B1, PPAN, BAHCC1, APOA1, CARD8, TLE6, MTCL1, CCL17, PPP6R1, ASAP2, MT1G, CACNA1I, CPD, SLC14A2, KDM4A, AGER, BBIP1, ARHGAP22, HAB1,
NEUROD6, HAVCR1, PAX4, PLCE1, DMWD, DTX2, NOX4, NPR3, MRPL24, HIC2, PRPF18, CHD8, HUS1, ENTPD4, NEU2, ZBTB24, MAP4K5, MAPRE3, TMEM161A, ARHGAP19, PYY, LRP3, PNOC, CNPPD1, ITCH,
IFNW1, LOX, CYP51A1, KCNJ3, PAX8, PRR16, ITGBL1, NPHS1, CROCCP3, NPR2, ATXN10, EIF5A, PPP2R5D, MVB12B, NPAS2, WFDC8, LAG3, CALU, OR2J3, APOE, IDH3G, LMO4, DDX28, ABCC8, HTR3A,
ZKSCAN4, RPAIN, RAB3GAP2, LAIR2, MAB21L1, CEP76, LILRA2, PTMA, ALPL, TCF12, TDRD3, INPP5B, IMPG1, MTMR7, HBB, SEC63, CTBP2, MPP3, NRXN2, AHCYL2, PRDM5, GRM5, ATXN2L, CYP1A2, NCR3,
LMF2, APOBEC3A, NR4A2, KLK13, NOP14-AS1, PPFIBP2, TAF1D, IL12A, IDH3B, IGKC, IFT122, DTNA, ARHGAP33, LDB3, TBX10, QKI, PKP3, LDLRAP1, LGR4, PRDM9, RTN3, CAND1, TBXA2R, ABCF2, KDM5B,
NBR1, PTPRC, GNAT1, INPP5D, MEIS3P1, FAM234B, PPIA, CLEC7A, NRP1, COCH, TEAD3, ZRSR2, COPZ1, NPHS2, PRDM4, ATP6V0C

Down-regulated or lower (197):
ABCG1, ABHD2, ACAT1, ACRV1, ADAM10, ADAMTS7, ADCK2, ADCY1, AGK, AGRP, AKAP1, AKAP10, ALAD, AMBRA1, AMPD3, ANKRD12, ANKRD36BP2, ANKRD55, ANXA11, ANXA5, APBB2, APOC1, ARHGAP25, ARHGAP28, ARHGAP32,
ARHGEF3, ARID4B, ARIH2, ARL1, ARL4C, ARPC2, ARSL, ASB1, ASMT, ASPN, ATG9A, ATP2C1, ATP6V1D, ATP9A, ATRN, ATXN7L1, BAD, BCAT2, BLOC1S1, BMP5, BNC2, BSPRY, BZW1, C2CD2, C8A,
CA12, CALCRL, CALM1, CAPNS1, CAPRIN1, CARD10, CASKIN2, CASP3, CCDC33, CCDC40, CCHCR1, CCL18, CCL5, CCNT2, CD7, CD81, CD84, CD86, CDC14A, CDC42EP2, CDK9, CDON, CENPC, CEP112, CHD3,
CHIC2, CIAO3, CIITA, CISD1, CLCN7, CLN3, CMKLR1, CNOT4, CNTLN, CNTN2, COASY, COPB2, CREB3L1, CRK, CROCC, CTNND1, CTSF, CYLD, CYSLTR1, DBR1, DCP1A, DDX19A, DDX28, DEGS1, DNAI2,
DNAJA3, DNAJC4, DNALI1, DRAP1, DTYMK, E2F4, EHMT1, ELF5, EML3, EP300, ESS2, ETFA, ETNK2, EXTL3, FBRS, FBXO11, FBXO46, FBXW7, FGF20, FGFR2, FKBP4, FKBPL, FTCD, FUBP1, GADD45A,
GALNT2, GBE1, GBP1, GFER, GGTLC2, GIP, GNAS, GNPDA1, GOT1, GPR161, GPRC5B, GPX7, GRB10, GRIN2C, H2BC5, HAND2, HEBP1, HESX1, HFE, HIKESHI, HLF, HLTF, HROB, HSPH1, HTR3B,
IARS2, ICAM3, IGHM, IQGAP1, JADE2, JMJD6, KAT6A, KIT, KLHL21, LINC01558, LIPA, LRP10, MAP2K5, MAP3K4, MELK, MISP, MNAT1, MOG, MYL9, NNT, NPEPL1, NUP93, NUSAP1, OPLAH, OXCT1,
P2RY13, PAK6, PARP1, POP4, PSMD2, RALA, RETREG2, RHOV, RPL39L, SATB1, SKIC2, SLC25A14, SPAG7, SQOR, STAT5B, TIMP2, TMCO1, TMEM97, TSPAN3, UTP25, ZC2HC1C, ZNF586

Set: CPC013 MCF7 24H-BRD-A84102390-10.0
